Intermittent Delays Sensitizing Rechallenge GSE117123 1
Homo sapiens, Enrichr library RNAseq Automatic GEO Signatures Human

Study: GSE117123
Set type: genes differentially expressed between conditions of a GEO RNA-seq study

Up-regulated or higher (250):
ABCC2, ABHD4, ABLIM3, ADAMTS15, ADAMTS9, AHRR, AJUBA, AKR1C3, ALCAM, AMOTL2, ANXA1, ANXA2, ARF4, ARHGAP23, ARHGEF2, ARL4C, ARRDC4, ASNS, ASPH, ATF3, AXL, BDNF, BGN, BRAF, C12orf75,
C1orf198, CALD1, CAVIN1, CBS, CCDC80, CCN1, CCN2, CCPG1, CD36, CD44, CDC42EP1, CDH19, CDH2, CEBPG, CHAC1, CHST3, CKAP4, CNN3, COL1A1, COL4A1, COL4A2, COL5A1, COL5A2, COL5A3, COL8A1,
CORO2A, CREG1, CRIM1, CRISPLD2, CRYAB, CUL3, CYBRD1, DAB2, DACT1, DAG1, DDAH1, DDIT4, DDR2, DLGAP4, DLX5, DMTN, DNAJB4, EDIL3, ELL2, EMP1, EPAS1, EPHX1, ETS2, F2R, F2RL2,
FADS3, FAT1, FBN1, FHDC1, FLNA, FLNB, FLNC, FMN2, FN1, FOSL2, FST, FSTL1, FSTL3, FTH1, FTL, FXYD5, GADD45B, GARS1, GBE1, GCLM, GLI1, GLIPR1, GPAT3, GPC1, GPC4,
GPR176, GPX8, GRB10, GSDME, HBEGF, HDAC9, HMOX1, HR, HSPG2, IFRD1, IRS1, ITGA11, ITGA2, ITGA3, JAG1, JDP2, JUN, KALRN, KCNE4, KCNMA1, KDELR3, KIF26B, KITLG, KLF4, KLF5,
L1CAM, LAMA2, LASP1, LHFPL6, LIMCH1, LMO7, LOXL2, LOXL3, LPCAT2, LRIG1, LRP1, LRRC15, LTBP2, MAP1B, MAP4, MARCHF4, MARCKS, MARS1, ME1, MEGF9, MEX3B, MMP2, MOXD1, MPRIP, MSC,
MTHFD2, MXRA5, MYH9, MYOF, NAV3, NGFR, NIBAN1, NNMT, NRCAM, NRG1, NRP1, NTM, NUAK1, NUPR1, OLFML2A, OPN3, P3H2, P4HA2, PCK2, PCOLCE2, PDE4DIP, PDLIM1, PDZRN3, PEA15, PEBP1,
PGD, PHACTR1, PHGDH, PLPP1, PLXND1, PMEPA1, PMP22, POPDC1, POPDC3, PRNP, PRSS23, PSAT1, PTCH1, PTGR1, PTPRZ1, PYCR1, RASSF4, RCAN1, RDH10, RFTN1, RHOB, RND3, RNF128, RP11-443P15.2, RTN4,
S100A11, SAMD5, SARS1, SEL1L3, SEMA3C, SERPINB2, SERPINE1, SERTAD4, SESN2, SH3BP4, SIPA1L1, SLC12A8, SLC35F1, SLC7A11, SLIT2, SLITRK6, SMARCD3, SNAI2, SPARC, SPP1, SRPX2, SRXN1, SYNC, SYNPO, SYTL2,
TALDO1, TENT5A, TFAP2A, THBS1, TIPARP, TMEM47, TMSB4X, TNFRSF12A, TPM1, TPM4, TPST2, TRIB3, TRIM16, TRIM16L, TRIM58, TSKU, TTLL4, TUBA1A, TULP3, TXN, TXNIP, TXNRD1, VEGFA, WNT5A, YARS1

Down-regulated or lower (250):
ABCC5, ABHD2, ACP5, ADCY1, ADGRB1, ADGRG1, ADGRG6, AFAP1, AGMO, AKAP12, ALDH1A3, ANKS1A, AP1S2, ARHGAP4, ARNT2, ARSB, ASB2, ATP10B, ATP11A, ATP1A1, ATP2B4, BAALC, BACE2, BAHCC1, BCL2A1,
BHLHE40, BIN3, BIRC7, BNC2, BTBD3, C10orf90, C1orf21, C1QTNF3, CAPN3, CCNG1, CCSAP, CD200, CD22, CD63, CD74, CDK2, CELF2, CELSR2, CFI, CHCHD6, CHL1, CHST11, CIT, CLCN5, CNTRL,
COL14A1, CSPG4, CST1, CTHRC1, CTSC, DAAM2, DCT, DHCR24, DHRS3, DLX1, DOCK10, DUSP4, DUSP6, EBF3, EGR1, EGR3, ERBB3, ESRP1, ETV1, ETV4, ETV5, EYA1, FABP7, FADS2, FAM174B,
FAM78B, FASN, FAXDC2, FBXO32, FCGR2A, FDFT1, FOLH1, FOS, FREM1, FXYD3, FZD7, GAB2, GALNT3, GDF11, GHR, GJB1, GLDC, GNS, GPM6B, GPRC5B, GYG2, GYPC, HLA-DRA, HMGA2, ICAM1,
IFI16, IGSF3, INCENP, INPP5F, INTS9, ITGB3, ITIH6, ITPKB, KANK1, KAT2B, LAMA4, LDLR, LDLRAD3, LGALS3, LITAF, LOXL4, LPL, LPXN, LRATD2, LRP2, LZTS1, MAG, MAP3K1, MBP, MCF2L,
METTL9, MICAL3, MIMS1, MITF, MLANA, MLPH, MREG, MSI2, MTSS1, MTUS1, MXI1, MYEF2, MYH10, MYO10, NAV2, NBL1, NDRG1, NEDD4L, NELL1, NFATC2, NFIA, NHLRC3, NHSL1, NRP2, NRROS,
NUP210, OPHN1, P2RX7, PCDH7, PDE3B, PFKFB3, PFKFB4, PGM1, PHLDA1, PHLPP1, PIEZO2, PLA1A, PLAAT3, PLEKHA4, PLEKHH1, PLP1, PLXNA1, PMEL, POSTN, PPARGC1A, PPP1R12B, PRKAR1B, PRXL2A, PTGFRN, PTPRJ,
QDPR, RAB17, RAB27A, RAB38, RAPGEF4, RASA3, RASSF3, RERE, RGS1, RGS12, RNF125, RNF144A, RNF157, RPS6KA5, RRAGD, SAMD4A, SAT1, SCD, SDCBP, SEMA6B, SERPINA3, SGK1, SH2B3, SHMT1, SIRPA,
SLC24A5, SLC25A5, SLC45A2, SLC5A4, SNED1, SNTB1, SORT1, SOX9, SPRY1, SPRY2, SPRY4, SQLE, SREBF2, SRGAP1, ST3GAL6, ST8SIA1, STARD4, STAT3, STK10, STOM, STX7, STXBP1, TANC1, TBC1D14, TBC1D4,
TBX2, TBXAS1, TDRD7, TF, THEM4, TMC6, TMEM229B, TMX4, TNC, TNFRSF14, TNFRSF21, TSPAN14, TTYH2, TUBA8, TYR, UCN2, USP54, WIPF1, WWTR1, ZC3H13, ZCCHC24, ZDHHC20, ZMYND8, ZNF106, ZNF704
